Organism: Homo sapiens
Source: Enrichr library LINCS L1000 Chem Pert
Set type: genes differentially expressed after treatment with a drug or compound
Resource: https://clue.io/

Up-regulated or higher (183):
ABI2, ABR, ACAT2, ACO2, ACOX1, ACOX3, ACTR1A, ADCY3, ADCYAP1, AICDA, AIRIM, AKR1C2, ALDH1L1, ALDH2, ALOX5AP, ANKMY1, ANKRA2, ANXA2P1, ANXA2P2, AOX1, APIP, APOC4, APOE, ARF4, ARID1A,
ASGR2, ASH1L, ATAD2, ATXN2L, B9D2, BABAM2, BARX1, BAX, BCL7C, BHMT2, BIN3, BIRC2, BRCA2, BTG4, CACNA1D, CALD1, CALM1, CALM2, CALU, CAMK2B, CAPN10, CAPN9, CARTPT, CASP1, CASP6,
CAV1, CAV2, CAV3, CCDC6, CCHCR1, CCNA2, CCND2, CD40, CDC14A, CDKN2A, CDS2, CEBPD, CFH, CHRDL1, CLCN7, CLEC4A, CNKSR1, COCH, COL6A3, COPS7B, COPS8, COTL1, CPB2, CRADD, CRAT,
CREB1, CRISP1, CST8, CTAGE11P, CXCL11, CXCL5, CYP2C9, CYP2R1, DCAF11, DDX31, DHX15, DMRT1, DNAJC6, DNASE1L2, DNMT3L, DPM2, DSG2, DST, DSTNP2, DUSP22, DYRK2, EBP, EDEM3, EI24, EIF4B,
ELK1, EMG1, ERBB3, ETV2, FAM53C, FAM90A1, FERMT2, FHIP2B, FOSL2, FZD9, GET3, GHR, GK, GNAI3, GOLGA1, GTF2H3, GUCY1B1, GUCY1B2, HAUS5, HBS1L, HEG1, HIGD1A, HIGD1B, HIGD2A, HLA-DRA,
HSPA1L, HTR5A, HUS1, IDUA, IFNGR1, IFT122, IGF1R, INPP5D, ITGB5, ITGB6, KAZALD1, KCNK5, LINC03124, LST1, MPC2, MPIG6B, MRPL12, NEU2, NOTCH1, NOX1, NPHP4, NRSN2, NRTN, PKP3, PLPBP,
PMM2, PNP, PROM1, PTGDR, PTGES, PUDP, RABL6, RAD50, RASGRP2, RSU1, RTN3, SDHAF3, SKIC8, SMC1A, SORBS3, SPACA9, STIMATE, STK10, TAF1A, TAX1BP1, TCF12, TCP11L1, TGOLN2, TLCD3A, TMEM156,
TMEM230, TRAP1, TRIM2, TWF2, UBL4A, VWA7, XK, ZNF132

Down-regulated or lower (277):
FOLH1, GDF2, H2AZ2, FBN1, EFHC1, CDKL5, SMNDC1, ARMC8, TGFBR2, GGTLC2, APAF1, GNAI1, ZBTB3, CACNG1, EXOSC2, CRK, MYL9, IKBKE, ASGR1, ADCY1, E2F3, HAUS5, HLA-DRA, ALOX12B, ELF5,
DLGAP1, ELAVL4, MACF1, TRAM2, EPO, TMEM242, GFI1B, BMPR2, FUT2, B4GALT4, THAP11, BTN3A1, TCERG1, BZW1, EHMT1, JMJD6, FRMD4B, RPN1, HSF1, OPLAH, IFNA2, FBXO9, NRAS, GGA2, ANKRD55,
CCL18, PSME2, AMH, MSH6, JADE2, TACC2, CYBA, AKR7A3, BUB1B, ARL1, ADAM5, H2AC6, FAM215A, ASB1, NRIP3, FKBP1A, NUP133, EXOSC4, ALCAM, CCT5, RPL39L, LPGAT1, HGF, CDH18, CD320,
ATG4B, ADGRE3, BAGE, BMP1, CDC14A, ZC2HC1C, EIF2B1, ALAD, GUCY1A2, GABRA5, GMIP, NOS3, AIF1, ANKLE2, FLJ11292, HAVCR1, ATP6V1D, ACRV1, URI1, CBS, GALNT7, DPP6, GPER1, CYP2C9, CHRNA4,
UBE2A, PTPRK, RBM6, NPC1, KIFBP, ARIH2, NIPSNAP1, DAXX, EXTL3, ACTB, GIP, SH3BP5, ATP2C1, ATG2B, DNASE1L1, CES3, FRAT2, BAHD1, CAPN2, ARSB, AMD1, DPF2, PTPRC, ASTN1, LSR,
GABRE, WNT6, HROB, ATRX, GBP1, IKBKB, GABRG2, FUBP1, C8orf44, TENT5A, ABHD2, EED, DCAKD, BAHCC1, CDV3, RTL10, ZMYM2, CHD9, IL1B, UBE3B, ALOX12, HR44, H3C11, FAM50A, DSCC1,
NELFB, DTNA, CLIC3, GNAS, CLK4, PAICS, KYAT3, HGFAC, POLG2, OR2W1, FOLR1, GABPB1, ALX3, GRAMD4, ARL6IP1, HAMP, CNGB3, COBLL1, ADAM12, CAPZB, NMT1, DLEC1, PRKACA, ANXA3, CLCNKB,
CALCA, OXCT1, C7, GATA3, GPX7, FERMT2, TIMM17B, COL6A1, FXYD3, GNPDA1, EIF4EBP1, HNRNPC, STAT5B, CYP1A1, GRIA3, DDOST, ABHD17A, DUSP3, NIPSNAP2, H2BC9, DICER1, AVPI1, TNIP1, MTCL1, HOXC4,
GAD1, FASLG, LINC00652, ASNS, CD84, APP, HNRNPH2, CDC16, AURKA, MRM2, FTCD, PRR15L, GAS7, AIP, TIMM9, FPGT, BBIP1, C22orf31, LAGE3, SINHCAF, IARS2, KIF14, DEGS1, H2AC8, HMGCS1,
APEH, ANKRD12, ACTR5, GTPBP4, VPS72, ARF1, CTTN, TSPAN4, CETP, INTS15, AMBRA1, CDC123, C14orf93, CCDC15, ARSJ, SACK1E, DGKA, ARHGAP25, C9, RFX5, ARHGAP26, CRISP3, CA5B, CD47, CCL5,
GAS6, ZDHHC6, MAP3K12, CLPTM1, GPM6A, CABIN1, ARHGEF40, GK, CD6, ADCY2, GRN, UBE3C, FLNB, MRPL19, COL4A6, ANXA2, BOP1, HLF, GNA11, AAK1, PIP4K2B, CALML4, ANKHD1, ELOVL1, GAS2,
BCL6, AGFG2

Gene set: CPC006 HT29 24H-tg101348-11.1
